Gene list: Midazolam
Species: Homo sapiens
Database: Enrichr library LINCS L1000 Chem Pert Consensus Sigs
Set type: genes differentially expressed after treatment with a drug or compound
Resource: https://maayanlab.cloud/sigcom-lincs/#/Download

Up-regulated or higher (244):
TNFSF10, HMGN5, RARRES1, FAF1, GTPBP8, MEF2C, IDI1, IFITM1, CRYAB, BST2, TMEM106C, GSTM3, DLG1, ADAMDEC1, PADI2, CPS1, RSRP1, MT1F, TNC, KLHDC3, NAV3, SMARCD3, HHEX, PTTG1, IMPA1,
AGO3, TAF10, SCPEP1, RGS2, PSMB9, PEG10, MOSPD1, BANF1, AVPI1, ENO3, PRAME, SSBP2, ALB, BSG, FEZ1, HSPA1A, MT2A, IFT20, PDE2A, RBP1, STK3, IL1A, GOLGA8A, THAP12, SLFN12,
DHRS2, PER3, ANKRD12, TRAPPC3, KIF14, TRMT112, DCUN1D4, PLGRKT, MYOT, KIF20A, KRT8, KCTD14, DSE, ABAT, TST, MT1HL1, CDKN2C, QSOX1, IKZF1, FBN2, TNIK, SHOX2, MAGEA6, ARFGAP3, SERPINA7,
MS4A4A, CAPG, CDKN1C, ATG5, MICB, SORT1, FUCA1, IRF4, CKB, APMAP, MT1X, BLNK, ANKMY2, GADD45A, COL4A5, WLS, SLC26A3, HMG20B, INSIG1, PLAC8, MPST, FABP1, ROGDI, VLDLR, ASNS,
CDC20, PNMA8A, PKM, ZNF468, AGRN, C4BPB, RNASE2, LRIF1, SH3GLB2, MAGEA12, NR1H2, SLC38A1, CDK11A, NUDT15, HSPA8, CCNL2, KIF1B, MAGEA1, CTH, S100A6, CAPN3, AREL1, KRT7, MYOF, FZD2,
RIMS3, TTC38, MT1G, CTSG, CA2, HOXB7, MXI1, ATP13A3, PSAT1, PDP1, KRT18, CGRRF1, HACD1, ANPEP, EFHD1, PILRB, AFP, CRP, LGALS3, IGSF3, TNNT1, GADD45B, CHI3L1, VTCN1, SSX2IP,
PPP1CA, KLK5, ZBTB38, SORBS3, SI, AKR1A1, NCAM1, GRAMD2B, IGFBP1, IQGAP2, APOC2, MT1H, PFN2, HMGN1, CCDC68, DLK1, NXT2, FST, MT1E, LOX, ADCY9, AOX1, IL17RB, SST, NES,
GATM, CITED2, GGA1, IFIT1, VAV3, GRN, ACSF2, SAV1, SRC, ABCA1, AKR1B1, SMYD3, PIK3R1, SUB1, ARHGAP29, CAPN2, IFITM3, NDRG2, OLFM4, NPC2, MAPK6, PRSS21, RAP2C, SERPINE2, ACSL4,
APOBEC3B, CEP70, NETO2, HERC5, SLC30A1, ATP6V1D, ACTB, MS4A3, PAK1, SSX1, BPGM, EXT1, PLK2, TES, APOBEC3G, YBX1, CNOT8, CBS, GNAS, MINPP1, ENO2, MTMR11, CHD7, ATP1B1, PAXBP1,
PSMD2, PIH1D1, ENTPD1, FAM3C, RTN2, RASSF4, FTH1, ATP5MG, SNCA, MAMLD1, DNAJB1, LRRC17, LRRC8D, MAOA, GSDME, PUF60, MAGEA3, KAZN, NUPR1

Down-regulated or lower (249):
CEACAM6, CRISP3, CD1E, MAST4, RHCG, TACSTD2, NRN1, ERG, ICAM2, MCOLN1, RARRES2, VPS28, RBMX, PRKAR1A, CRNN, ADGRG2, FGFR1, ALDH5A1, LHFPL6, MAP7, SCGB1A1, ADGRF5, AKR1C1, AQP3, CH25H,
LTB, RAPGEF5, ROBO1, COL6A3, TCF7, ISOC1, RGS10, NOTCH3, PCDH9, CST1, EDNRA, RGCC, ESR1, CPA3, COL5A2, SPON2, COXFA4L2, GUCY1A1, APOLD1, RBPMS, DOCK9, ABCC1, BPHL, MOXD1, MGP,
NPY1R, MALL, CD93, TBCD, LIMS1, PLN, SPRR2B, SCEL, CCN2, TCIM, PALMD, SPRR3, CD55, TSPAN13, S100A7, SPOCK2, MGLL, SQLE, MYH11, TFPI2, DNAJC12, MPZL2, ZNF160, CEACAM5, TFF1,
ALDH3A1, TSPAN8, SPDEF, EPCAM, PTCH1, DIAPH2, CLDN10, DLC1, AKR1C2, SFRP4, HBB, AOPEP, ALDH1A3, DGLUCY, PDGFRB, GEM, DDX10, SRPX2, NEBL, TAGLN, TMX2, TRIM14, RFWD3, CYP26B1, HLA-DPA1,
CTNND1, TEX10, FGF13, ZNF721, COMP, CCN1, CPT1A, ECM2, GJA1, COL1A2, TBL2, LAMA4, TMPRSS11E, MARCKS, PTPN13, COL10A1, TFF3, ECPAS, GNAI1, KPNB1, DCN, MANSC1, FABP4, PLLP, ADIRF,
LYZ, TXN, ISG20, SPARC, ITGBL1, PELI1, BAZ1A, S100A9, COX7A1, FKBP10, IFRD2, SYT1, MMP7, HEATR1, RGS5, PDZK1IP1, NELL2, EMP2, THBS4, USP6NL, AUTS2, FMO2, SFTPD, ATP8B1, FABP5,
PRRX1, SULF1, ZMYM2, TGM3, KRT13, SWAP70, UCHL1, C5AR1, EIF5A, TMEM204, PLPP1, GPRC5A, CHMP6, SFTPA2, SLURP1, RBM3, TNFAIP6, KMO, PLEKHA5, CYTIP, MSMB, CXCL14, SNRK, COLEC12, PEX5,
STEAP1, SLC19A1, MREG, MZB1, GIMAP6, AOC3, TSPYL5, RFC2, SLC34A2, LUM, ASPN, TIMP3, FKBP11, PLK1, JAM3, LY6D, ZEB1, CPE, BGN, POSTN, SERINC5, SERPINF1, TCTN1, CACNA2D2, ABLIM1,
IL13RA2, PIP, EHD3, ELOVL5, SORL1, SFTPC, GSTA4, GPX2, ABCC4, AEBP1, MYH10, CIAO3, SPON1, CTSO, CD99, SFTPB, ECM1, PGD, HOPX, CRISPLD2, LAMP3, AREG, SERPINA1, INHBA, PFKFB3,
LSM5, AGR2, COL3A1, ANGPT2, NDNF, GREM1, EMP1, SPARCL1, KLF10, SLC39A8, LDB2, VWF, PI3, IGF1, SLC1A1, MAFB, RFTN1, ZSCAN18, COL15A1, STK10, ANXA1, XPO6, SPRR1A, ACTA2
